Organism: Homo sapiens
Source: Harmonizome dataset LINCS L1000 CMAP Chemical Perturbation Consensus Signatures
Set type: small molecule perturbation
Association: gene-small molecule associations by differential expression of gene following small molecule perturbation
Measurement: gene expression by L1000 assay

Increased expression (211):
LAMB4, CST6, SDC3, SERPINA5, PPARD, FRMD4A, PAPSS2, MGLL, GSTT1, GTF2H3, SPSB1, AZGP1, POLR1B, ZNF654, ALX4, ZNF611, TMEM40, NFKB2, CAV2, GPR15, TWIST1, KIRREL1, HAGH, UBQLN4, FICD,
PEG10, LGALS9, SUN1, MFSD11, CFI, BSDC1, MMP10, BNIP3L, STAT3, YIPF3, IFI6, ZNF721, MICALL2, CIDEA, BTBD18, PDZD2, IL1R2, ZNF160, ABCA12, ATP6V0D1, ETV5, SMARCD2, LMBR1L, ATP8B1, DEGS1,
PTHLH, DGKA, TRIM2, CAV1, SIGLEC9, OSMR, CETP, ADAT1, PTK2B, PDPR, APOD, HMOX1, HAUS2, ALAS1, ICAM1, NAPA, NPIPB3, ANG, RGP1, SRPX, PLEKHA1, SERPINB7, TESK1, CD36, SUPT6H,
MMP26, IL2RG, TCF7, HLA-C, FCMR, MAGT1, KCNJ5, FKBP1A, COPG1, PPP2R5B, PODNL1, SLC6A7, OCEL1, ERBB3, THRB, NPPC, HSD17B2, ALPK1, RAPGEF5, FBXW12, ITGA10, MAP2K7, BCAS4, SLCO3A1, ACVRL1,
TIMP1, SMAD5-AS1, TP53AIP1, EXPH5, ARHGAP29, F2R, RASGRF1, FDPS, GSN, SERPINA3, TXNL4B, ATP6V0C, WDR26, SEZ6L2, SCPEP1, CDKN1A, THBS2, IRF7, CHST5, CABIN1, LRTM1, ITGA9, PCDHGC3, FBLN5, MTUS1,
AP1B1, PRR11, TRIM38, PTPN14, SYBU, STARD5, ARHGEF3, LIMS3, CITED1, LDLR, WBP4, DSC1, HYAL1, TBC1D8, CCL2, WLS, CLN8, ZNF264, FBXO38, SKAP2, OGDH, ANK3, XRCC2, KCTD13, RAB40B,
ZGPAT, DNAJC22, OSR2, PRR15L, PLA2G4C, PCMTD2, TLR2, SLC12A2, AFF4, UBXN7, IL36RN, NOL3, H2BC5, ACADVL, SERPINA6, FILIP1L, TRPC6, SEPTIN4, IL37, FBXW7, OXTR, ZNF385D, DIP2A, MOB3B, ABL2,
KIAA0040, WNT7A, WHRN, ZMAT3, PRKAR1A, MID2, EMILIN1, HABP2, GEM, MX1, KRT9, NDUFAF3, CD44, KLK5, BSG, HNRNPH1, COL9A1, ADRM1, PHACTR4, GGTLC1, ECM1, DNAJB5, GUSB, LRRFIP1, AP5Z1,
REM1, LYVE1, FADS3, GUK1, ZNF701, PELI1, TSN, PRKACA, RNF43, PCSK5, TMEM51

Decreased expression (266):
ZNF692, PDS5B, ZNF202, GLMN, NSD2, GALNT1, CCT4, SHLD2, TTC27, KIAA0586, C9orf40, ALMS1, ZNF257, SAXO6, TUBGCP3, EXTL2, PUS7L, KIF5C, SEPHS1, FIRRM, PRC1, NUDT4, RNASEH2B, POLI, MAPK6,
BORA, OBI1, ZNF85, PRELID3A, CEP162, MIR124-1HG, DPY19L2P2, ZNF423, SRBD1, ZNF639, ZNF197, MED27, POLD3, COCH, MEPCE, PARG, ABCA11P, SMAD7, MLH3, SVIL, TMPRSS11E, KCNA5, PTTG3P, FBXL4, AURKA,
QSER1, TSPYL5, SLITRK5, DCAF17, LRRC14, GRSF1, SARS2, ZFP64, LARS2, PFN2, MLLT10, TREM1, LYRM1, CA14, ZNF236, QTMAN, RMI1, STIL, NBN, INTS3, NUDT13, PIGB, THADA, PFDN1, NINJ2,
CRH, EPM2A, BASP1, DET1, TRDMT1, AIM2, TSPOAP1, ARHGAP11A, KIF18B, DNA2, DFFB, CLASP2, GCNT1, PARN, ZNF292, MRPS27, SMAD6, DDX50, ALX1, NDRG3, APC, NHEJ1, PLEKHA5, COX10, S100A12,
PATZ1, RAB20, POLQ, UPK3A, GPN1, DLGAP1, PSMA4, TOE1, KIF15, CSTF3, DLGAP5, KCNC2, MTA1, KRT16, DLEU1, ZNF33B, IL26, HIC2, GCFC2, JADE2, PUDP, ZZZ3, ZNF135, TTC33, SPDL1,
IAPP, CHEK1, ATIC, PTCD1, CAPN1, ID1, ERBB4, CEP192, USP20, GTF2IRD1, DBF4, ENC1, MPP1, LMO7, RBM19, MCM10, FBXL2, BICRAL, ZNF43, CCNB1, ERLIN2, ANKRD26, ENTR1, GFI1B, VRK2,
STRN3, GSTM5, KYAT3, DENND5A, FADD, ITGBL1, VRK1, SPRR1B, COX11, SCAPER, SINHCAF, KAT6B, BRD3, IDO1, KIF18A, WWOX, TRPC1, MTPAP, NDN, DTWD1, VANGL1, DGKI, TBL1Y, HES1, CEP43,
ZNF804A, IFNG, SERPINB1, RERGL, IL12B, ECSIT, ZNF253, ABCC4, ZNF518A, GPR135, ALG6, ASMT, KIF2C, PTPRD, ACOX3, GMPR2, BAG2, BCL11A, KEAP1, C3orf18, PHKB, MPHOSPH9, POU4F2, TIMCC, SNUPN,
FANCL, ORC2, RPA4, CD177, HMG20A, ATP5F1A, IL21, CDC7, ZNF141, KIF11, CD244, ZNF37BP, GNPAT, KATNBL1, VAPA, MYT1L, ZCCHC4, GTF3C2, MSANTD2, ZNF280D, EIPR1, GGPS1, RFX7, CPLX2, PMS1,
H2AX, KLF12, TNFRSF14, LXN, GNAQ, RBMX, PSRC1, CCNB1IP1, E2F8, PADI4, MGAM, ABCB6, ZWINT, ARB2A, THNSL1, ING3, MXRA8, UCP3, NCOA1, KRT6A, FGF17, CPLANE1, HTT, ZMYM4, NOL11,
DEPDC1, NUDT1, NEO1, HDDC2, PPP4R3B, DNAJC9, CC2D2B, TBC1D16, RBM23, SOCS5, RBL1, TEX30, ROR1, SPX, POLA1, TDRD3

Set: BRD-K52620056
